Organism: Homo sapiens
Source: Enrichr library HDSigDB Human 2021
Set type: gene signatures collected for Huntington's disease research
Resource: https://www.hdinhd.org/

Genes (12):
UTS2B, TYRP1, UTS2, SLC5A7, PDGFD, PPP1R1C, NPR3, CALCA, CHODL, MNX1, SUSD2, LRRC52

Set: Markers Of Hypoglossal Nucleus In Myelencephalon PMID22996553
Study: PMID:22996553
